Organism: Homo sapiens
Source: Harmonizome dataset Tahoe Therapeutics Tahoe 100M Perturbation Atlas
Set type: drug perturbation
Association: gene-drug perturbation associations by differential expression of gene following drug perturbation
Measurement: gene expression by RNA-seq

Increased expression (100):
- TPT1 (tumor protein, translationally-controlled 1)
- LMO7 (LIM domain 7)
- MYO6 (myosin VI)
- RPL35A (ribosomal protein L35a)
- TSC22D2 (TSC22 domain family member 2)
- NDRG1 (N-myc downstream regulated 1)
- EPS8 (EGFR pathway substrate 8, signaling adaptor)
- IGF2BP2 (insulin like growth factor 2 mRNA binding protein 2)
- HMGA1 (high mobility group AT-hook 1)
- NPEPPS (aminopeptidase puromycin sensitive)
- SOX4 (SRY-box transcription factor 4)
- FTH1 (ferritin heavy chain 1)
- NCEH1 (neutral cholesterol ester hydrolase 1)
- FAM3C (FAM3 metabolism regulating signaling molecule C)
- LOC102724023 (glutamine amidotransferase class 1 domain containing 3B)
- F3 (coagulation factor III, tissue factor)
- CLIP4 (CAP-Gly domain containing linker protein family member 4)
- B4GALT5 (beta-1,4-galactosyltransferase 5)
- UGCG (UDP-glucose ceramide glucosyltransferase)
- FNDC3B (fibronectin type III domain containing 3B)
- RPS12 (ribosomal protein S12)
- ZSWIM6 (zinc finger SWIM-type containing 6)
- JMJD1C (jumonji domain containing 1C)
- DDIT4 (DNA damage inducible transcript 4)
- CLDN1 (claudin 1)
- MYO1E (myosin IE)
- SH3KBP1 (SH3 domain containing kinase binding protein 1)
- WFDC2 (WAP four-disulfide core domain 2)
- CLDN4 (claudin 4)
- ZFP36L1 (ZFP36 like 1 zinc finger CCCH-type)
- FUT8 (fucosyltransferase 8)
- RICTOR (RPTOR independent companion of MTOR complex 2)
- RPS2 (ribosomal protein S2)
- WSB1 (WD repeat and SOCS box containing 1)
- KRT19 (keratin 19)
- SMURF2 (SMAD specific E3 ubiquitin protein ligase 2)
- YBX3 (Y-box binding protein 3)
- PTMA (prothymosin alpha)
- PLAUR (plasminogen activator, urokinase receptor)
- INTS6 (integrator complex subunit 6)
- GAREM1 (GRB2 associated regulator of MAPK1 subtype 1)
- ITCH (itchy E3 ubiquitin protein ligase)
- PLPP6 (phospholipid phosphatase 6)
- AREG (amphiregulin)
- NFKBIA (NFKB inhibitor alpha)
- RCOR1 (REST corepressor 1)
- MACC1 (MET transcriptional regulator MACC1)
- FTL (ferritin light chain)
- HLA-A (major histocompatibility complex, class I, A)
- RBM39 (RNA binding motif protein 39)
- PHLDB2 (pleckstrin homology like domain family B member 2)
- TNFRSF21 (TNF receptor superfamily member 21)
- IGFBP3 (insulin like growth factor binding protein 3)
- PICALM (phosphatidylinositol binding clathrin assembly protein)
- JUP (junction plakoglobin)
- ATF3 (activating transcription factor 3)
- PDLIM5 (PDZ and LIM domain 5)
- SOX9 (SRY-box transcription factor 9)
- ANXA1 (annexin A1)
- RAPGEF2 (Rap guanine nucleotide exchange factor 2)
- PLAU (plasminogen activator, urokinase)
- RPS8 (ribosomal protein S8)
- SIK3 (SIK family kinase 3)
- DUSP5 (dual specificity phosphatase 5)
- ERO1A (endoplasmic reticulum oxidoreductase 1 alpha)
- RPS3 (ribosomal protein S3)
- AFDN (afadin, adherens junction formation factor)
- MYO5B (myosin VB)
- RPS21 (ribosomal protein S21)
- HUWE1 (HECT, UBA and WWE domain containing E3 ubiquitin protein ligase 1)
- LAMA4 (laminin subunit alpha 4)
- TJP1 (tight junction protein 1)
- PCDH1 (protocadherin 1)
- RIMKLB (ribosomal modification protein rimK like family member B)
- FOSB (FosB proto-oncogene, AP-1 transcription factor subunit)
- PPDPF (pancreatic progenitor cell differentiation and proliferation factor)
- BRD4 (bromodomain containing 4)
- WAC (WW domain containing adaptor with coiled-coil)
- DHX36 (DEAH-box helicase 36)
- CASK (calcium/calmodulin dependent serine protein kinase)
- RHPN2 (rhophilin Rho GTPase binding protein 2)
- NFKBIZ (NFKB inhibitor zeta)
- GRB10 (growth factor receptor bound protein 10)
- KLF6 (KLF transcription factor 6)
- CCNL1 (cyclin L1)
- PARD3 (par-3 family cell polarity regulator)
- SPAG9 (sperm associated antigen 9)
- FMNL2 (formin like 2)
- SLC2A1 (solute carrier family 2 member 1)
- PSMA7 (proteasome 20S subunit alpha 7)
- ZC3HAV1 (zinc finger CCCH-type containing, antiviral 1)
- KMT2E (lysine methyltransferase 2E (inactive))
- PPARD (peroxisome proliferator activated receptor delta)
- PLK2 (polo like kinase 2)
- RPL12 (ribosomal protein L12)
- ARIH1 (ariadne RBR E3 ubiquitin protein ligase 1)
- PELI1 (pellino E3 ubiquitin protein ligase 1)
- PUM2 (pumilio RNA binding family member 2)
- FAM13A (family with sequence similarity 13 member A)
- NTN4 (netrin 4)

Decreased expression (100):
GAPDH, AHNAK, UBC, TPM4, ITGA2, HSP90AB1, HSP90B1, KRT17, IMMP2L, ACTG1, RPLP1, CANX, KRT8, DIAPH3, DEK, HSPA5, ACTN4, SMAD3, KRT7, APLP2, ERC2, CDCP1, PABPC1, RPS29, NRIP1,
RPS15, THBS1, PARP14, HIF1A, MYH9, EHF, MBNL2, SDC4, EIF1, RPS23, S100A10, ENO1, HLA-C, ARHGAP26, TMSB4X, N4BP2L2, DCBLD2, MKI67, SAMD12, ETNK1, CDK12, CALU, EIF4A2, PLAT, SKAP2,
TXNRD1, AFAP1, RSRC1, EZR, MECOM, TC2N, RPL23, PLSCR1, ASPH, ATAD2, SRRM2, STK24, TAX1BP1, MT2A, VPS13B, PHF3, FRMD5, NAV2, RPL4, SMC4, HMGB2, SMYD3, PTTG1IP, ATRX, PRKDC,
RAD21, EEF2, ZFR, PAN3, FOSL1, XRN1, CAPN2, ATXN7, TM9SF3, ASAP2, ZDHHC20, MX1, RAD51B, TEAD1, RPL19, ITGB1, ACTR2, PARP4, ATXN1, IL6ST, RIOK3, TNFAIP2, NUP214, GSK3B, NIBAN2

Gene list: Almonertinib (hydrochloride)_Panc 03.27
Almonertinib (hydrochloride) perturbation in Panc 03.27 cell line (Tahoe Therapeutics)
